# Genes Down-Regulated In Expression In PC12 Cells With AR10Q Upon Ligand Stimulation GSE50383

Organism: Homo sapiens
Source: Enrichr library HDSigDB Human 2021
Set type: gene signatures collected for Huntington's disease research
Resource: https://www.hdinhd.org/

Genes (42):
ADORA2A, ANO6, ATP2B4, BAHD1, BOK, CADM1, CADPS, CBLN1, CDON, CELF3, CLCN5, CLMN, CXCL14, DCLK1, DDC, DGLUCY, FAM171A1, FRRS1, HAND2, HEY1, ID2, IRF2BP2, KCNN3, KCTD6, KLF10,
LIX1, LMO1, MEIS1, MEST, MIR218-2, MIR501, NRP1, PDE10A, PPP1R3F, RTN1, SACK1D, SDK2, SESN3, SEZ6L, SLC7A14, SRGAP3, TOR4A

Study: GSE50383
